SIK2
Homo sapiens, Harmonizome dataset CM4AI KOLF21J CRISPRi Gene Perturbation Atlas

salt-inducible kinase 2.  (NCBI Entrez Gene Database, 23235)

Set type: gene perturbation
Association: gene-gene perturbation associations by differential expression of gene A following perturbation of gene B
Measurement: gene expression by RNA-seq

Increased expression (230):
CYP2C18, EBF2, FOSB, SMIM5, CSPG5, SERINC4, OR4D1, ZMYND12, KRT222, FMO1, RFPL2, HUS1B, TSPAN16, B3GNT8, SLC35D3, FAM240A, STOML1, POMC, MUC22, SPINK13, GRK7, CCN3, BTNL9, RAB9B, SIGLECL1,
SLC5A8, ASB15, TNFRSF13B, SIX6, NAPSA, CDH5, PDE6C, ABCC9, ENTHD1, OR52A5, CYP2E1, BSX, ARPP21, KCNE4, OCSTAMP, MAGED4, TCP11, RFX6, NCCRP1, OXT, TPSD1, SFTPB, HAS1, CX3CL1, PGAM4,
PGBDF, CASP5, SLC25A41, CDKN2B, DSG3, ADGB, CA7, ETV2, CYP26C1, LOC124905976, OTOF, UNC93A, VN1R1, DNAAF1, STX11, C20orf203, SLC25A2, TMEM190, FCMR, HAO2, GNGT2, OR56B2, CIMIP7, CPNE8-AS1, CIBAR2,
UBE2L5, CFAP100, LBHD2, HTD2, NECTIN4, RASD1, ABCA8, OR7D2, SLC9A3, SLAMF1, NPIPB9, ULBP1, CD79A, DSG1, EDAR, VIT, RHOXF2, C1QTNF7, PRR4, CNTN6, GDF6, GPR132, OR10AG1, ALG10B, GINS3,
TACR2, EXOC3L4, TMEM179, OR2A5, C2CD4B, MYF5, PALMD, SPHKAP, TFAP2A, LRCOL1, FSHR, APOH, CEACAM16, TOPAZ1, KIF4B, TBC1D26, PRR15L, PAFAH1B1, CHRM1, PATE3, ARHGAP20, CLIC2, COX7B2, VWA3A, OAZ3,
WFDC6, IL19, SIM1, HLA-DQA1, MAP3K19, EPHA10, AQP6, FGR, HCRT, HTR1B, RSPH10B, SIGLEC15, DAW1, ANGPTL6, GPAT2, FXYD3, GAD2, SERPINB3, LPO, LIF, NUPR1, TMEM52B, R3HDML, PPP1R27, NPY2R,
ST8SIA4, ZNF648, OR14A2, ZNF497, CD8B, DCST1, RGS8, PASD1, IFNK, IFNE, LGALS14, PRICKLE4, CNDP1, AARSD1, ZNF703, SLC18A2, GASK1A, RBM14, FAU, PLEKHA3, EPB41L3, PBX2, RAD51B, ANKRD10, MED26,
CDKAL1, NCOA6, XPA, CIAO1, TFAP4, MSL3, H3C6, RBM39, BIN1, HNRNPD, OR56A3, STAC2, ODC1, OSCAR, GUCY1B1, SLC38A10, FBXO40, ARHGEF16, MCM5, ZC3H8, SETD1A, ESR1, C22orf15, RNF34, GNE,
SRP54, ZNF32, PLEKHM2, ILK, CNOT9, ATP5MG, TMEM18, BCL6, H1-3, PIH1D1, HDGFL3, RIPK2, NICOL1, SLC25A33, SENP8, TACR1, TSPYL5, HOOK2, ZNF507, STRAP, TMEM101, SDF2, NDUFV1, AP1B1, TLCD4,
SLC7A6, TMEM209, MBTPS2, ZNF76, JKAMP

Decreased expression (113):
- SYT3 (synaptotagmin 3)
- CYTIP (cytohesin 1 interacting protein)
- MICALL2 (MICAL like 2)
- VCX (variable charge X-linked)
- TRPM8 (transient receptor potential cation channel subfamily M member 8)
- ABCA9 (ATP binding cassette subfamily A member 9)
- OAS3 (2'-5'-oligoadenylate synthetase 3)
- TULP2 (TUB like protein 2)
- AVPR1A (arginine vasopressin receptor 1A)
- LRRC32 (leucine rich repeat containing 32)
- FNDC8 (fibronectin type III domain containing 8)
- SLC10A4 (solute carrier family 10 member 4)
- FETUB (fetuin B)
- KCNH4 (potassium voltage-gated channel subfamily H member 4)
- LANCL3 (LanC like family member 3)
- GLIPR1L2 (GLIPR1 like 2)
- ADH6 (alcohol dehydrogenase 6 (class V))
- ETV7 (ETS variant transcription factor 7)
- FAM110D (family with sequence similarity 110 member D)
- FKTN (fukutin)
- SCRT2 (scratch family transcriptional repressor 2)
- ZNF804B (zinc finger protein 804B)
- LGR5 (leucine rich repeat containing G protein-coupled receptor 5)
- GPR78 (G protein-coupled receptor 78)
- C8orf74 (chromosome 8 open reading frame 74)
- DKK2 (dickkopf Wnt signaling pathway inhibitor 2)
- TEDC1 (tubulin epsilon and delta complex 1)
- CLRN1 (clarin 1)
- CRYBA1 (crystallin beta A1)
- TEX46 (testis expressed 46)
- INCA1 (inhibitor of CDK, cyclin A1 interacting protein 1)
- AKR7A3 (aldo-keto reductase family 7 member A3)
- CLCF1 (cardiotrophin like cytokine factor 1)
- ORM2 (orosomucoid 2)
- OR2A42 (olfactory receptor family 2 subfamily A member 42)
- LOC122455342 (testis-specific serine/proline-rich protein)
- LOC122526780 (uncharacterized LOC122526780)
- CILP2 (cartilage intermediate layer protein 2)
- CRYBA4 (crystallin beta A4)
- SERPINI2 (serpin family I member 2)
- PLPP4 (phospholipid phosphatase 4)
- CXCR4 (C-X-C motif chemokine receptor 4)
- DEUP1 (deuterosome assembly protein 1)
- CCDC22 (CCC complex scaffolding subunit CCDC22)
- MAPK6 (mitogen-activated protein kinase 6)
- ERG (ETS transcription factor ERG)
- WDR35 (WD repeat domain 35)
- CPTP (ceramide-1-phosphate transfer protein)
- TRIM3 (tripartite motif containing 3)
- APCDD1 (APC down-regulated 1)
- KBTBD11 (kelch repeat and BTB domain containing 11)
- PYY (peptide YY)
- RGS17 (regulator of G protein signaling 17)
- PMEL (premelanosome protein)
- ADAMTS13 (ADAM metallopeptidase with thrombospondin type 1 motif 13)
- ARID1A (AT-rich interaction domain 1A)
- TM2D3 (TM2 domain containing 3)
- ARSA (arylsulfatase A)
- GSTM2 (glutathione S-transferase mu 2)
- IL18 (interleukin 18)
- ZNF718 (zinc finger protein 718)
- TMEM25 (transmembrane protein 25)
- POFUT1 (protein O-fucosyltransferase 1)
- BMPER (BMP binding endothelial regulator)
- PCYT1B (phosphate cytidylyltransferase 1B, choline)
- REPIN1 (replication initiator 1)
- ST7 (suppression of tumorigenicity 7)
- LEMD3 (LEM domain containing 3)
- TERF1 (telomeric repeat binding factor 1)
- DPYSL3 (dihydropyrimidinase like 3)
- DIP2A (DIP2 acetate--CoA ligase A)
- EFHD1 (EF-hand domain family member D1)
- TTC1 (tetratricopeptide repeat domain 1)
- SAMD4B (sterile alpha motif domain containing 4B)
- CARNMT1 (carnosine N-methyltransferase 1)
- WAC (WW domain containing adaptor with coiled-coil)
- GLDN (gliomedin)
- SCAMP1 (secretory carrier membrane protein 1)
- SIK2 (salt inducible kinase 2)
- RAP2C (RAP2C, member of RAS oncogene family)
- NXNL2 (nucleoredoxin like 2)
- CXCL17 (C-X-C motif chemokine ligand 17)
- PCDHA5 (protocadherin alpha 5)
- BMI1 (BMI1 proto-oncogene, polycomb ring finger)
- LSM8 (LSM8 homolog, U6 small nuclear RNA associated)
- SRPX (sushi repeat containing protein X-linked)
- LPCAT1 (lysophosphatidylcholine acyltransferase 1)
- GYG1 (glycogenin 1)
- NAA60 (N-alpha-acetyltransferase 60, NatF catalytic subunit)
- SLC35E1 (solute carrier family 35 member E1)
- ITPK1 (inositol-tetrakisphosphate 1-kinase)
- MCCC2 (methylcrotonyl-CoA carboxylase subunit 2)
- ARF1 (ARF GTPase 1)
- AHRR (aryl hydrocarbon receptor repressor)
- SPOCK3 (SPARC (osteonectin), cwcv and kazal like domains proteoglycan 3)
- C8orf88 (chromosome 8 open reading frame 88)
- DDX24 (DEAD-box helicase 24)
- GDPD5 (glycerophosphodiester phosphodiesterase domain containing 5)
- AGO1 (argonaute RISC component 1)
- SLC24A4 (solute carrier family 24 member 4)
- CFAP144 (cilia and flagella associated protein 144)
- BAAT (bile acid-CoA:amino acid N-acyltransferase)
- ZNF324 (zinc finger protein 324)
- SYNE1 (spectrin repeat containing nuclear envelope protein 1)
- UBASH3B (ubiquitin associated and SH3 domain containing B)
- HMGA2 (high mobility group AT-hook 2)
- PTTG1IP (PTTG1 interacting protein)
- LMF1 (lipase maturation factor 1)
- TTC27 (tetratricopeptide repeat domain 27)
- INTS4 (integrator complex subunit 4)
- COMTD1 (catechol-O-methyltransferase domain containing 1)
- FBXL2 (F-box and leucine rich repeat protein 2)
- UNC45A (unc-45 myosin chaperone A)
